Organism: Homo sapiens
Source: Harmonizome dataset LINCS L1000 CMAP Chemical Perturbation Consensus Signatures
Set type: small molecule perturbation
Association: gene-small molecule associations by differential expression of gene following small molecule perturbation
Measurement: gene expression by L1000 assay

Increased expression (254):
HSP90B2P, ITGB5, STK25, CBR1, CD14, SUN1, SEPTIN2, CENPF, FMR1, ATP6AP2, ARHGEF5, BDH1, CUL3, APOBEC1, FARP2, MICU2, CCR1, CLEC2B, TBC1D12, MCUB, STX1A, ZBED4, SYF2, NDUFA10, NEK2,
CENPE, SCLY, CD247, CTAGE9, TOM1L1, KIF20A, GLYR1, CCSER2, THUMPD1, CD163, ISCA1, ITGB1BP2, FOXN2, CD46, MAFB, TFAP2A, GGCT, NDUFA5, CLPX, GABRA4, CHODL, MYL4, CDK19, DCT, PSMC2,
TBC1D31, CCDC28A, RAB11A, BLTP3B, USP18, ZNF75D, NSUN5P1, PSEN1, PDLIM3, DEPDC1B, SPSB3, RNF44, GRM5, ZNF263, KCNIP1, ARL6IP1, ZSCAN32, TWF1, NUP62, RNF185, SAYSD1, MPL, ITM2B, ARPP21, OR2S2,
EPS15, AP5M1, TPX2, MTERF4, RMND5A, ITSN2, RSRP1, TBC1D4, ENTPD1, RNF11, THSD7A, CD3D, ZRSR2, CYP19A1, ATG4B, ASPM, KLF8, DAAM1, CSF1R, PITX2, USP15, GULP1, MTSS1, C2CD2L, DYNC2H1,
NTS, BIRC2, DUSP6, BTN3A2, PEX1, WAPL, ECT2, TNMD, SLC6A20, C2CD5, CDC27, CDC25C, CNTLN, HBP1, MOSPD2, ZNF174, ZNF302, PRDM13, ASNSD1, EFCAB14, PLCH1, NAMPT, YTHDF3, SC5D, WBP11,
ERCC6L, PASK, TRPA1, ZNF451, FAF1, SV2B, NAGA, PCCB, PPBP, HSPA1A, CENPU, NSUN5, CDH13, IK, MED14, IMMT, BRD8, BMX, ICE1, TGFBR1, SF3B1, HJURP, ADAMTS12, MS4A6A, ZCCHC8,
KLRB1, CROCCP2, UBR7, TRIP4, HAUS3, SDS, ZNF480, ANKRD55, LANCL1, JMJD1C, SSB, VPS13A, NUSAP1, SPAST, ZFPM2, RRP8, OSTM1, SDCBP, ARHGAP6, LRRC14, UBL3, SLCO2B1, SLC25A46, STAG2, NOX4,
CCDC7, RPGR, WDFY3, PRG3, TNFSF10, NR0B1, TTN, PPP1R7, PANK4, ICOS, TSPAN12, SGSM3, LRTM1, CAPN10, GPR37, CEP55, UTP18, ABLIM1, COX7B, OSBPL8, ETFDH, ZDHHC11, BSDC1, PELI2, TBXT,
C1orf115, LPAR6, IL1RAP, GIGYF2, EOLA2, LMO3, RTF1, CD6, DDAH1, PCLO, BTG1, MBNL2, PCMTD2, METTL17, CXCL8, ASF1A, DDX50, FAM13A, PLA1A, GIMAP4, KIF3A, PICALM, IGFBP5, PPP2R5C, FBXO3,
EIF4E2, DHX40, ANKZF1, PIKFYVE, LARP4, SFRP4, ATP10D, SLC6A1, COX4I1, TMPO, CLC, RALA, PRP4K, CREG1, UBAP1, DDIT3, RAP2B, PANK3, KIF15, H2BC14, INSIG2, COPS5, TPD52, SRGN, MELK,
ECI1, MMUT, VPS4B, FNBP1

Decreased expression (322):
IL3RA ZNF132 PIWIL2 SLC6A11 CBFA2T3 TCL1A ALPL OR2H2 TRO PYY RBPJL C11orf21 INSL5 CRACDL PDE6G SEMA6B IBSP INSRR BARX1 MORN1 ADRB3 ADH1B PTPRU FARSA TIMM50
DUOX1 CRYBB2 BEND5 SLPI CLCF1 TTPAL IGF2-AS PKD2L1 CYP2W1 MAP1LC3C BSPRY POMC CLDN9 CELA2B GPS1 CLCN1 CD177 KRT12 RFX2 PBX2P1 POU3F4 PTGER1 TRPC2 EXOSC7 ADGRF1
DCLRE1C TPM4 MUC1 GPX7 SYTL2 KCNQ4 A4GALT STON1 HOXC8 PKD1L1-AS1 POLD2 LILRA4 PEAK1 DMRT1 HCN2 OTUD7B MYBPC3 NBR2 GAST VRTN UPK2 TOM1L2 GJA8 KCTD17 ELAC1
EPCAM HSPB7 TRMT61A KCNK10 CXCR3 USP5 SLC16A8 CNN2 PLAAT2 OR10H1 UTS2 TRMT9B PSKH1 KRT5 TBKBP1 HTR5A LSM2 MRGBP ABHD14A FBXO2 PYY2 PLCXD1 PKLR ABCA11P XRCC3
SENP3 SYNE3 KIF1C ADRA2B AQP8 ENTREP3 CBX6 LIPF KRT3 P2RX6 APOBEC3C CRHR1 MPDU1 PTGES2 SLC5A7 PSMC3 CLDN8 VAV1 PGC ADAMTS2 EVA1B BCORL1 HRH2 HAS2 MRAS
ANXA11 INKA2 ARFIP2 LRP3 SCNN1B MATN4 UPK1B CASS4 WDR1 ZBTB44 ZBTB16 DDX52 C1orf56 PRSS23 CCNJL EEF1AKMT2 STEAP1B SCMH1 GFER KRT19 PPIL6 KRT14 EXD3 RARG PGLS
TMED1 UBTD1 SRR KRI1 GIP MRPL28 MR1 TOE1 OR1F2P LRRC36 ANKRD53 GPR132 SCN5A CHMP6 AKAP4 MAP4K2 P3H3 RPLP2 PRDM9 KCNJ15 CAPN1 MNMIP1 BFSP1 ZNF324B CDH22
HNF4A RAB3IL1 PPP1R2C APOBEC3F RHOD CCDC170 GRK1 SLC15A2 ILF2 BARX2 S100A2 DGCR11 APH1B KCNS1 TRAPPC10 S1PR2 POTEKP ARHGEF18 NTN3 JUN IL10RB RRP9 TCEA2 PRMT5 NIT1
NABP2 CEBPA SMAGP SERPINB13 OBSCN PSEN2 CLPP MSI1 MFAP2 ADIRF PNMA3 XAB2 HEG1 SOX15 F8 LHX3 TRPV4 PJA1 DMC1 MSMB ADAMTSL2 SOX12 GLTP CDC37 POMT2
KIR2DL1 MBD3 TMC7 UXS1 ZNF219 ZNF821 PDLIM1 FBL FLT3 GAMT IDUA SLC1A5 GNL1 LIMD2 FAM182A MMP15 PRSS1 CES1P1 ZNF79 PSME3 MTMR10 TFAP4 PHAF1 PDLIM7 AAAS
MS4A12 SIDT1 ATP13A2 KCNA10 ABCF2 COQ4 LINC01565 CFD ARHGDIA MACROH2A2 KDELR1 NIPSNAP1 TDRD1 HNF1B KRT83 PARP3 WFDC8 CELA2A SLC22A17 CALR CHRNA2 LY6D PDE1B FAAP24 ILK
TCL6 RAC2 NTF3 ANKRD1 C11orf24 LARP1 TLX1 SSTR5 PPM1G LRRC41 KCNJ5 FLAD1 KCNQ1DN SET OPRL1 PRDM8 SNAI1 BAHD1 KCNF1 TCOF1 AP1G2 RFX1 NOVA2 EPO POM121
HUNK MSC FRAS1 PLCH2 SLC2A1 SERPINE1 PNPLA2 CCDC40 LEP STXBP2 PCOLCE TRPM6 CNGA1 SFXN1 THBS1 PRRX2 CST3 NGF MYBBP1A ARPC4 SEMA4G ZNF506

Gene set: BRD-K65320638
